Gene list: CHIT1
Species: Homo sapiens
Database: Enrichr library LINCS L1000 CRISPR KO Consensus Sigs
Set type: genes differentially expressed after knockdown, knockout, mutation or overexpression of the named gene
Resource: https://maayanlab.cloud/sigcom-lincs/#/Download

Up-regulated or higher (245):
ACSL5, ADAMTS1, ADGRA3, ADH5, ADI1, AGR2, AHR, AHSG, ALCAM, ALDH3B1, ALDOA, AMIGO2, AMPD1, ANPEP, ANXA6, APOC3, AQP4, ARPP19, ATP2B1, ATP5F1D, ATP8A1, ATP8B1, BGN, C1QB, C4BPA,
C9, CADM1, CALR, CAPNS1, CCP110, CD163, CD302, CD320, CDCA4, CENPB, CES1, CFP, CHN2, CHP1, CHPT1, CHST15, CLCA1, CLIC3, CNPY3, COASY, COG2, COL6A1, COL6A2, COLEC11, COPS7A,
CPNE1, CPS1, CPSF1, CPVL, CRIP2, CYBA, CYC1, CYFIP1, CYP2C9, CYP3A4, CYP3A7, DAG1, DALRD3, DCXR, DDX11, DEFA5, DHCR24, DHFR, DLC1, DPYD, DVL1, DVL3, EFNB2, EHBP1L1, EIF3D,
EMP3, ENDOG, ENG, ENO3, EPHX1, ERGIC3, EXT1, FABP1, FADS1, FASN, FCGBP, FGFR3, FKBP10, FST, FTH1, GABRE, GANAB, GAS6, GCAT, GCLM, GGH, GLB1L2, GNAS, GSTP1, GTSE1,
HEBP1, HMGCS1, HSD17B11, HSPBP1, ID1, IGFBP1, IGFBP2, IMPDH2, JCHAIN, KAZN, KIF20A, KLK11, LAGE3, LAMA5, LGALS1, LRIG1, LRP4, LTBP3, LUC7L3, MAGEA12, MAGEA3, MAGEA6, MAPKAPK5, MAZ, MBOAT2,
MCM5, METRN, MLC1, MLPH, MPRIP, MS4A4A, MSLN, MTRR, MXRA7, MYL1, NACC2, NAGA, NCAPD3, NCOR2, NDRG3, NECAB3, NELFB, NID1, NINJ2, NOTCH2NLA, NPDC1, NPY, OBSL1, OIP5, PDGFC,
PDGFRA, PENK, PFKL, PLAT, PLEC, PLK1, POLE2, POLR2E, POLR2L, POPDC3, POR, PPP1CB, PPP1R14B, PRKCA, PRKCSH, PRMT1, PRPF6, PRR11, PRR16, PRR7, PRSS21, PSD3, PSMD10, PTMS, PTP4A2,
PTPRD, PUF60, QPRT, RAD21, RB1, RCBTB2, RELN, RHOBTB3, RPN2, RPS4Y1, RTN2, RUVBL2, RXRA, SCAND1, SCD, SCRIB, SERF2, SFXN3, SGK1, SH2B2, SKP2, SLC1A1, SLC25A15, SLC25A37, SLC26A2,
SLC2A4RG, SLC39A4, SLCO1B3, SLCO2B1, SMAD6, SORBS3, SPRY2, SRC, SRM, SYNM, TAGLN2, TBC1D9B, TCF7, TCTA, TECR, TEX261, TF, TGFB1I1, TGFBI, TIMP1, TMEM158, TNFAIP2, TNNT1, TRIM28, TRIM29,
TSPAN4, TSPAN7, TSPO, TYRP1, UBE2G2, UGT2B15, UGT2B17, UGT2B4, UQCRC1, VSIG4, WDTC1, WIF1, WNT5A, WNT5B, YTHDF1, ZCCHC24, ZFHX4, ZIC1, ZNF512B, ZW10

Down-regulated or lower (242):
ABHD4, ACKR1, ACKR3, ACSL1, ADH1B, ADIPOQ, ADIRF, ADM, AIM2, AKAP12, AMDHD2, AMPH, ANK2, ARG2, ARHGAP25, ARHGEF3, ARID4B, ARL6IP5, ASNS, ASPN, ATF3, ATP6V1D, AZGP1, BACH2, BAMBI,
BCL2A1, BIRC3, BLNK, BTG2, CCL19, CCL20, CCL5, CCR7, CD200, CD27, CD2AP, CD40, CD52, CDH1, CDK14, CDKN1A, CEACAM1, CEACAM6, CHGB, CHIC2, CHIT1, CHRDL1, CITED2, CLDN7, CLEC2B,
COL11A1, CREM, CRYAB, CRYBG1, CST1, CST7, CSTA, CTSK, CXCL10, CXCL11, CXCL13, CXCL14, CYFIP2, CYP4B1, DHDDS, DNAJB4, ECHDC3, EGFL6, EIF2AK3, ELAVL4, EMCN, EPB41L3, EPCAM, F2RL1, FABP4,
FBXW7, FCMR, FGD6, FGF13, FILIP1L, FMO1, FOXO1, FYB1, G0S2, GAL, GALNT12, GCH1, GCNT3, GDI2, GPNMB, GPR18, GTPBP8, GYPC, GZMA, GZMK, HBD, HILPDA, HK2, HOPX, HOXB6,
HOXB7, HSPB8, IDO1, IFI16, IFI27, IFI44L, IFIH1, IFIT1, IFIT2, IFIT3, IGF2BP3, IKZF1, IL16, IL1A, IL1RN, IL32, INPP5F, IRF1, IRF8, ISG20, ITGA6, ITIH5, ITPR1, JARID2, KCNJ16,
KRT19, LBH, LRRC17, LRRFIP1, LTB, LXN, MAN2A1, MATN2, MFAP5, MGP, MMP7, MMP9, MNDA, MS4A1, MTCL1, MX1, MYO6, NAGK, NAP1L2, NAP1L3, NEFM, NFE2L3, NFKBIE, NKG7, NMT2,
NOX4, NPTN, NRN1, OGN, OPN3, OPTN, OSBPL10, PAX5, PCSK1, PDZK1IP1, PFKFB3, PFKP, PGAM1, PHACTR2, PHLDA1, PLCL2, PLIN2, PLN, PLOD2, PMAIP1, PPP1R16B, PPP1R1A, PRKACB, PROCR, PTGER3,
PTGER4, PTGIS, PVALB, RAB11FIP1, RAB25, RAB29, RAB8B, RAP1B, RARRES2, RASGRP1, RBP4, RETREG1, RIPK2, RIT1, RNF128, RRAGC, RSAD2, SAMD9, SCG2, SCG3, SEC62, SELENOP, SERPINB9, SERPINI1, SFRP1,
SFRP4, SH3GL2, SLC2A1, SLC38A1, SLC4A1, SNAP25, SNRK, SNX10, SRPX2, STK10, STK17A, STMN2, STOM, STX4, SULT1C2, TACSTD2, TAP1, TCEAL2, TENT5A, TGFBR2, TGFBR3, TMEM135, TMEM140, TNFAIP6, TNFAIP8,
TNFSF10, TNFSF4, TRIM22, TRIM38, TSPYL5, TUBB2A, UBE2L6, UCHL1, UGP2, UPP1, VSNL1, YES1, YPEL5, ZFPM2, ZNF165, ZNF195, ZNF267
